# VCP

Organism: Homo sapiens
Source: Harmonizome dataset LINCS L1000 CMAP CRISPR Knockout Consensus Signatures
Set type: gene perturbation
Association: gene-gene associations by differential expression of gene A following perturbation of gene B
Measurement: gene expression by L1000 assay

valosin containing protein. The protein encoded by this gene is a member of a family that includes putative ATP-binding proteins involved in vesicle transport and fusion, 26S proteasome function, and assembly of peroxisomes. This protein, as a structural protein, is associated with clathrin, and heat-shock protein Hsc70, to form a complex. It has been implicated in a number of cellular events that are regulated during mitosis, including homotypic membrane fusion, spindle pole body function, and ubiquitin-dependent protein degradation. [provided by RefSeq, Jul 2008] (NCBI Entrez Gene Database, 7415)

Increased expression (250):
HERPUD1, ATF3, ASNS, CHAC1, SERPINB2, DDIT3, CDKN1A, TUBB2A, MLLT11, DNAJB9, LTF, AREG, SCGB2A2, S100P, CEBPG, SLC7A11, MAP1LC3B, CXCL8, PPP1R15A, ELL2, RCAN1, DDIT4, POLR2D, TUFT1, MIR22HG,
UCHL1, RRAGC, CXCL2, CTH, AKR1C3, SCGB2A1, STC2, SQSTM1, MAFF, GADD45A, PERP, PITX3, CHIC2, GFPT1, RIT1, GABARAPL1, BTG2, CD55, APOD, SCGB1D2, PROM1, ARHGEF2, ABHD4, AKIRIN1, PMAIP1,
ISG20, KLF6, AKR1C2, OXSR1, YPEL5, SAT1, G0S2, F2RL1, XIC, XBP1, BPGM, GARS1, HEBP2, DUSP14, AKR1C1, IFRD1, GLRX, DSP, LARP6, TSC22D2, MYO6, PLAAT3, SARS1, RIOK3, CRY1,
RAB9A, BTG1, NPC1, ARMCX3, EGR1, IL6ST, KRT14, SCN3A, SLC38A2, RAB11FIP1, GULP1, NUCB2, CRYAB, CORO1C, LGALS8, CXCL3, DNAJC6, CRISP3, SEC62, RALA, ABCG2, IER3, INSL3, AKAP12, SERPINB5,
FOSL2, BAMBI, EIF2AK3, GAB2, TIPARP, BLVRB, SPSB1, HBEGF, NIBAN1, CBLB, NFIL3, TNFRSF12A, TRIB3, WIPI1, KLHL24, MYC, ME1, KLK5, FOXD1, JMJD1C, ANKRD11, TFDP2, TAF9, JMJD6, ADAMTS1,
CSGALNACT2, PSME4, BLNK, ARG2, OGA, INHBA, TGFBR3, SEC61B, IER5, CLTB, CGRRF1, PSAT1, ATF4, TXNRD1, VNN1, GLIPR1, GOLT1B, RIPK2, IL6R, FKBP14, IL1A, NDRG1, DUSP5, SH3GLB1, AARS1,
BEX4, ITCH, GEM, AKR1B10, PRNP, EIF1, FBN2, SPAG9, HSPA5, MSX1, SLC3A2, PXDC1, ZNF91, BHMT2, HECA, LIN37, NDEL1, REG1A, KRT19, ARMCX1, TCEAL2, OGFRL1, TFG, PPM1B, RAB5A,
S100A11, SLC38A1, MCM2, UGDH, DKK1, THBS1, BUD31, WAC, PNRC1, SERINC1, WTAP, DSTN, INSM1, COQ10B, PLK3, USP47, ELOB, NAMPT, OSER1, DEF8, ADAMTS5, BASP1, SLC7A1, ACBD3, SH3BGR,
IFT20, SERPINE1, MBNL2, RAB8B, CREM, NUPR1, RNF103, PSMD2, FEM1C, HCFC2, PTHLH, GCNT3, MAFG, ADM, SMAD3, RGS2, FOSL1, NUP58, TFPI2, ZNF165, TUBB2B, NFE2L2, SLC7A5, NFE2L1, UPP1,
NRBF2, FKBP11, RAB1A, CCND2, FHL2, KRT5, TIGAR, BTG3, SEC61G, MGST3, PRG2, GTF2B, YARS1, B4GALT4, TFF1, FERMT2, RNF11, IL33R, MAST4, SUCO, HBP1, ZNF394, PRPF18, EGFR, TTLL7

Decreased expression (249):
KIF20A, DLGAP5, TRIB2, BIRC5, CCNA2, CCNF, TRIM14, SLC37A4, TOP2A, HMMR, UBE2C, SORD, KIF18B, POLE2, ASPM, TNC, LIG1, LY6E, MAGEA3, DPYD, LMNB1, CD320, MYBL1, PAN2, BUB1,
PLK1, NCAPD3, BST2, CDC7, TRIP13, LGALS3BP, BGN, RPS4Y1, TIA1, FGFR3, CENPF, CXCL9, NEK2, PBK, CCNB2, ASF1B, MTHFD1, IMPDH2, PRIM1, KIF11, OIP5, SLC35E2B, AQP3, NR2F1, JADE2,
KIF15, GAS1, MAD2L1, CDK1, GINS1, CEP55, SUCLG2, IKBKE, ANOS1, POLA1, KIF4A, PRKDC, SKP2, UNG, NDC80, IGFBP2, HADHA, DHCR24, CBR4, MARCKSL1, MCM3, MUC16, NETO2, GTSE1, ZMYM3,
RBM8A, NFE2L3, CHEK2, CXCL10, C2CD5, FANCG, DSCC1, ID1, SPARC, C7, PCYOX1L, NCAPH, DDX60, TSPAN4, DUT, SLC25A15, MAGEA12, NUSAP1, APOL1, TPX2, COL4A1, AURKA, FOXM1, PRPS2, ADARB1,
CBX3, TMCO6, GBP1, TACC3, KIF14, COL3A1, LY75, TAPBP, GGCT, NEIL3, C1QA, TMT1A, SRD5A1, PRDX2, CDCA3, CELSR2, ERI2, HYAL2, HMGB3, RXYLT1, NDRG3, DNA2, LAPTM4B, LMNB2, PSMB8,
SPG11, RACGAP1, SEMA3C, TGM2, CXCR4, IFITM1, TIMELESS, RNASEH2A, GGH, ESPL1, PMS1, GALNT12, HAUS4, TNS3, CHN1, TRMT5, RPIA, ALDH5A1, MYO1C, COL15A1, KDM5D, COL1A2, PPM1F, ZWINT, MCM5,
EPRS1, DHFR, G3BP1, CDC20, MCCC2, GZMA, PIP4K2B, FANCI, TK1, ACSL5, THYN1, CKAP2, SLC38A10, CD40, ICMT, DPAGT1, NIPSNAP1, PRC1, TMEM97, ITGB3BP, E2F8, EPB41L4B, C1QB, IFIT1, TBC1D4,
ELOVL6, PBX3, KIF23, TROAP, NUCKS1, CDCA4, RANBP1, CAAP1, XPO1, CENPE, SORL1, CTSK, RAD54B, SPRY2, BTN3A2, ADO, AKR7A2, RMI1, RARRES2, NBL1, PBX1, OAS1, ANGEL2, CDC25B, MRPL12,
COMT, CADPS2, MPHOSPH9, RNF167, OLFM1, THEM6, ALG6, PIK3C2B, SIGMAR1, CSF2RB, TMEM14A, EIF3D, S100A8, NUDCD3, PSMB9, TSEN2, CTSC, VCAM1, CFB, DAG1, OAS3, AGRN, GLB1, GAA, MAP3K5,
IFI44L, SPC25, SLCO1B3, KIFC1, MELK, FASN, PCOLCE, NUP37, CCR5, PCMTD2, ACYP1, CELSR1, PODXL, EPHB2, CFI, LANCL1, MCM4, CAMKK2, SMARCD2, PRKD3, SLC25A1, GANAB, ERLIN2, GIMAP6

Link: https://ncbi.nlm.nih.gov/gene/7415
